7d ET
Rattus norvegicus, Enrichr library TG GATES 2020

Set type: genes differentially expressed in rat or human cells and tissues after a compound
Resource: https://toxico.nibiohn.go.jp/english/

Genes (1307):
A26C2, Aamdc, Abat, Abca1, Abcb1a, Abcc3, Abcc6, Abcc8, Abcd1, Abcg2, Abhd1, Abhd14a, Abhd15, Abhd5, Abitram, Abtb3, Acad10, Acad11, Acat2, Acbd4, Accs, Acot13, Acot3, Acot4, Acot9,
Acox3, Acp3, Acsl3, Acss2, Actg1, Acvr1c, Acyp2, Adh1c, Adh4, Adh7, Adhfe1, Adipor2, Adsl, Adss1, Aebp2, Afg2a, Afmid, Afp, Agmo, Agtrap, Ahsp, Aimp1, Ak4, Akap5, Akr1c19,
Akr1d1, Akr7a3, Aktip, Alas1, Alas2, Aldh1a1, Aldh1b1, Aldh1l2, Aldh5a1, Aldh6a1, Aldh7a1, Alg10, Alg13, Alg14, Alox15, Amigo2, Amn1, Ankhd1, Ankrd46, Anks4b, Ano7, Ano9, Antxr2, Dao, Ap3s1,
Apex1, Apoa4, Apoc2, Apon, Aqp7, Aqp9, Arhgap24, Arhgap35, Arhgef19, Arl6, Arl6ip1, Arsa, Arsk, As3mt, Asl, Aspdh, Aspg, Asph, Atad3a, Atf5, Atg2a, Atp2a2, Atp5if1, Atp6ap2, Atp6v0a2,
Atp6v1d, Atrn, Atxn7l1, Aurkb, Avpi1, Awat1, Azin1, Azin2, Baat, Bbs9, Bckdha, Bckdk, Bcl2l2, Bcl6b, Bfar, Bhlha15, Bkgd, Bloc1s1, Bloc1s6, Blvra, Bmf, Bmp2k, Bmp8a, Bop1, Borcs7,
Bphl, Bscl2, Btbd2, Btg2, Bub1, Bud23, Bysl, C12h12orf43, C13h1orf53, C1galt1, C1h19orf12, C1qbp, C2cd2, C2cd2l, C2h1orf52, C4bpb, C5h1orf50, C8a, C8h11orf52, C8h15orf61, Ca14, Ca2, Ca5a, Ca8, Cabp1,
Cacna2d3, Cadm1, Cadps2, Calhm2, Camta1, Caprin2, Carhsp1, Cars1, Cbr4, Cbx5, Cby1, Ccdc107, Ccdc127, Ccdc167, Ccdc174, Ccdc28a, Ccdc28b, Ccdc51, Ccdc66, Ccdc86, Ccdc91, CCL27A, Ccna2, Ccnb1, Ccnb2,
Ccne2, Ccng2, Ccni, Cct8, Cd14, Cd276, Cd8a, Cdadc1, Cdc20, Cdc25b, Cdca3, Cdca7, Cdkal1, Cdkl4, Cdkn3, Cdo1, Ceacam1, Cela1, Cenpk, Cenpm, Cep15, Cept1, Cers2, Cfhr4, Cggbp1,
Chd3, Chd9, Chek1, Chmp4c, Chpt1, Cibar1, Cinp, Cks1b, Clcn5, Clec16a, Clec2l, Clip2, Clpp, Clybl, Cmss1, Cmtm8, Cmtr1, Cnnm3, Cnpy3, Cnpy4, Coa7, Comtd1, Coq10a, Coq5, COX20B,
Cped1, Crat, Crebl2, Crebrf, Crebzf, Creld2, Crlf2, Crppa, Csnk1e, Csnk2a2, Csrp2, Cstf3, Cstpp1, Cth, Ctps1, Ctps2, Ctsl, Cul2, Cutc, Cxcl11, Cxcl12, Cxcl9, Cxhxorf38, Cyb561d2, Cyb5b,
Cyb5r3, Cyfip2, Cyp17a1, Cyp1a1, Cyp20a1, Cyp26a1, Cyp2d3, Cyp2d4, Cyp2j10, Cyp2j3, Cyp2t1, Cyp2u1, Cyp39a1, Cyp3a23-3a1, Cyp3a9, Cyp4a1, Cyp4a8, Cyp4v3, Cyp51, Cyria, Cystm1, D2hgdh, Dab1, Dbp, Dcaf6,
Dcakd, Dcph1, Dctpp1, Dcun1d4, Ddah1, Ddc, Ddit3, Ddit4, Ddx18, Ddx21, Ddx39a, Ddx39b, Ddx52, Decr2, Dele1, Dennd2d, Dhdds, Dhodh, Dhrs1, Dhrs7, Dhx40, Dkc1, Dlgap5, Dmac2l, Dnaaf9,
Dnajb14, Dnajb2, Dnajc18, Dnajc24, Dnajc3, Dnase2b, Dock11, Dock9, Dolk, Dpagt1, Dph3, Dph5, Dpt, Dpyd, Dpys, Dstl1, Dus3l, Dusp1, Dusp19, Dym, Dynll2, Dyrk2, Ecd, Echdc3, Ect2,
Edc3, Eea1, Eef1akmt2, Eeig2, Ehbp1, Lbp, Eif1a, Eif2ak2, Eif4g3, Elac2, Elapor1, Elovl2, Elp6, Enpp1, Enpp3, Epb41l5, Epcam, Ephb6, Eppk1, Eprs1, Eps15l1, Ercc5, Ergic1, Ero1b, Erp44,
Esyt2, Etfdh, Etnk1, Eva1a, Exoc6, Exosc1, Exosc3, Exosc8, Extl1, Ezr, Fabp12, Fadd, Fah, Fahd1, Fam107b, Fam110a, Fam32a, Fam3a, Fastkd2, Fbxo21, Fcrla, Fdft1, Fdps, Fdx2, Fgf1,
Fgfr3, Fgl1, Filip1l, Fkbp11, Fkbp9, Flcn, Fmc1, Fmo1, Fmo3, Fmo4, Fn3k, Foxa1, Foxh1, Foxo3, Foxred1, Frat2, Frmpd4, Frrs1, Fsaf1, Ftcd, Fxyd1, Fyco1, Fzd4, Gadd45g, Gale,
Galk1, Galm, Gar1, Gart, Gatad2a, Gbe1, Gbp7, Gca, Gcdh, Gfra3, Ggact, Ggh, Ggps1, Gid4, Glcci1, Glrx, Glrx2, Glt1d1, Glt8d1, Glyat, Glyctk, GM13377, GM14744, GM50478, Gnl2,
Gnl3, Gnptg, Gpat4, Gpatch4, Gphra, Gpld1, Gpr137b, Gpr146, Gpr155, Gpr180, Gpr19, Gprasp3, Gprc5c, Gpt, Gpx2, Gria3, Grk5, Grpel1, Gsdmd, Gss, Gsta3, Gstm3, Gstp3, Gstt1, Gstz1,
Gtf2f1, Gtpbp4, Gucy1b2, Gys2, H1f0, H1f6, H2al2l, H2AW, H2ax, H3c1, H4cl1, H6pd, Hbb-b1, Hdhd3, Hdlbp, Hebp1, Herc3, Hexim1, Hibch, Hint2, Hint3, Hlcs, Hmgcs1, Hmgn2, Hmgn3,
Hmmr, Hnrnpa1, Hnrnpa2b1, Hnrnpl, Hnrnpll, Hnrnpu, Homer1, Hook1, Hpf1, Hprt1, Hsd11b2, Hsd17b2, Hsd17b7, Hsdl2, Hspa4, Hspb6, Hspbap1, Hus1, Hyi, Hykk, Hyou1, Ica1, Icam1, Icmt, Icoslg,
Idi1, Ifi44, Ifitm3, Ifrd1, Ift38, Ift46, Iftap, Igfbp2, Igsf5, Ikbkb, Il1rap, Il33, Immp1l, Impdh2, Ing2, Inhbe, Inhca, Inmt, Inpp1, Inpp5b, Insig2, Ipo11, Ipo4, Irak1, Irf7,
Irgq, Isg15, Isyna1, Itga1, Itga7, Itgb5, Itih1, Itih4, Ivd, Jmjd6, Kat2b, Kctd2, Kiaa1191, Kif20a, Kifc3, Klf12, Klhdc1, Klhl7, Klrg1, Kng2, Kpna1, Krcc1, Krt18, Krt19, Krt23,
Krt87, Kti12, Kynu, L3hypdh, Lama3, Lamp2, Large1, Lcat, Lcmt1, Cdk1, Ldhd, Lect2, Lenep, Leng1, Letm1, Lgals3bp, Lgsn, Lhpp, Lig3, Lig4, Lipa, Lix1l, Llgl2, Llph, Lman2l,
Lmf1, Lmo7, LOC100909729, LOC100910237, LOC100911033, LOC100911506, LOC100911806, LOC100911946, LOC100912002, LOC100912031, LOC100912449, LOC102546432, LOC102546766, LOC102547242, LOC102547700, LOC102550606, LOC102551211, LOC102551473, LOC102554481, LOC102554796, LOC102555644, LOC102555690, LOC102557498, LOC501038, LOC683192,
LOC684841, Lox, Lpgat1, Lrp5, Lrpap1, Lrpprc, Lrrc59, Lrrc8d, Lrtm2, Lsm12, Ltbp4, Ltv1, Lynx1, Lyrm1, Lyrm2, Lyz2, Macrod1, Macrod2, Maged2, Magt1, Mak16, Man2b1, Man2c1, Manf, Map2k2,
Map2k5, Mapk9, Mapkapk3, Masp2, Mat1a, Mat2a, Mbl1, Mbnl3, Mcpt1, Mcrip2, Me2, Med9, Metap1d, Mettl16, Mettl23, METTL7A1, Mgmt, Mims1, Mki67, Mkks, Mlh3, Mllt3, Mmgt1, Mmut, Mnd1,
Mocos, Mphosph10, Mppe1, Mpst, Mrm2, Mrm3, Mrpl1, Mrpl12, Mrpl19, Mrpl34, Mrpl38, Mrpl40, Mrpl43, Mrpl44, Mrpl46, Mrpl47, Mrpl48, Mrpl49, Mrpl50, Mrpl53, Mrps14, Mrps15, Mrps18b, Mrps18c, Mrps2,
Mrps25, Mrps34, Mrto4, Msh3, Msmo1, E2f2, Mtap, Mterf4, Mthfd1, Mthfr, Mtmr14, Mtmr7, Mtus1, Mvd, Mvk, Mx2, Mxd4, Mxi1, Myadm, Mybbp1a, Mybl1, Myh7b, Mylk, Myo1d, N4bp2l1,
Nabp1, Naprt, Narf, Nbn, Ncald, Ndc1, Ndufaf1, Ndufaf4, Ndufaf7, Nectin3, Nf2, Nfat5, Nfatc1, Nfil3, Nfix, Nfx1, Nhej1, Nherf1, Nif3l1, Nifk, Nim1k, Ninj2, Nit2, Nlrx1, Nmd3,
Nme4, Nmi, Nnt, Noc2l, Nol12, Nol6, Nol8, Nolc1, Nop16, Nop2, Nop56, Nop58, Nopchap1, Nostrin, Nox4, Npas2, Slc66a2, Nprl2, Nr5a2, Nrtn, Nsdhl, Nsun4, Nt5dc2, Nt5e, Nucleolin,
Nudt12, Nudt14, Nuf2, Nup43, Nupr1, Nxt1, Oaf, Oas1a, Oasl2, Obp3, Ocel1, Ociad2, Odc1, Ogfr, Ogfrl1, Ola1, Olr59, Oplah, Opn3, Orai3, Ormdl3, Osbpl11, Osgep, Osgepl1, Osgin1,
Ostn, Otc, Otub2, Otud5, Oxld1, Oxsm, P2rx7, P2ry12, Pa2g4, Pabpc1l2a, Pabpn1, Pak1, Pak1ip1, Palm2akap2, Palmd, Pals1, Panx1, Papss2, Paqr9, Parp9, Parpbp, Paxx, Pck2, Pclaf, Pcm1,
Pcp4l1, Pcsk5, Pctp, Pdcd11, Pdcl3, Pdgfrb, Pdk1, Pdlim1, Pdp2, Pdss2, Pet100, Pex7, Pfdn2, Pfkfb1, Pgam5, Phf20l1, Phf21a, Phkb, Pigl, Pigy, Pih1d1, Pik3c2g, Pink1, Pithd1, Pklr,
Pla1a, Plce1, Plin2, Plpp6, Plpp7, Plscr1, Plxnb1, Pm20d2, Pmm1, Pmpca, Pmpcb, Pmvk, Pnisr, Pnn, Pno1, Pnpla4, Pnpla7, Pnpo, Poc1b, Podxl2, Pold2, Pold3, Polg, Polg2, Polr1a,
Polr1b, Polr1e, Polr3d, Polr3g, Pop1, Pop7, Popdc2, Ppan, Ppia, Ppl, Ppm1b, Ppm1h, Ppm1k, Ppm1l, Ppox, Ppp1r2, Ppp2r1b, Ppp2r5c, Ppp2r5e, Ppp3r1, Pradc1, Prc1, Prep, Prickle1, Prkaa1,
Prkag2, Prkcz, Prlr, Prodh1, Prodh2, Pros1, Prpf3, Prr5, Prss36, Prss8, Prtg, Prxl2b, Prxl2c, Psmb9, Psme4, Psmg4, Pspc1, Psph, Pstk, Pter, Ptgr3, Ptov1, Ptpn21, Ptpn3, Ptprd,
Ptprf, Ptprk, Ptprs, Ptrh1, Ptrh2, Pttg1, Purb, Pus1, Pxdc1, Pxmp2, Qprt, Qrsl1, Qtman, Qtrt1, Rab30, Rab34, Rab3ip, Rab40b, Rabggta, Racgap1, Rad23a, Rangrf, Rapgef4, Raph1, Rasal3,
Rasd1, Rb1, Rbl2, Rbm34, Rbm4b, Rbm5, Rbm8a, Rbmxl1, Rbp2, Rcbtb2, Rdh5, Rdh7, Rdm1, Rere, RGD1559600, Rgs16, Rhbdd1, Rhbdf1, Rhobtb1, Rida, Rint1, Riox1, Ripply1, Rmdn2, Rnase1l2,
Rnase4, Rnaseh2c, Rnf151, Rnf181, Rnf213, Rnf215, Rnf39, Rnls, Rnmt, Rpf2, RPL31-PS25, Rpl4, Rps6kb1, Rrp1, Rrp15, Rrp8, Rrs1, Rtn4, Rtn4rl2, Rtp3, Rwdd4, S100g, Sardh, Sat2, Saysd1,
Scap, Sclt1, Scly, Scrn2, Sdad1, Sdc1, Sdf2l1, Sdr39u1, Sdr42e1, Sds, Sdsl, Sebox, Sec22a, Sec63, Sel1l, Selenow, Serbp1, Serf1, Serpina11, Serpina3m, Serpina4, Serpina7, Sesn1, Sesn2, Sestd1,
Sez6, Sft2d2, Sgcb, Sh3rf1, Sh3yl1, Shank2, Shcbp1, Shf, Shpk, Shtn1, Sidt2, Sik2, Sik3, Sirt3, Ska1, Skida1, Slc10a2, Slc11a2, Slc12a2, Slc16a13, Slc17a4, Slc17a5, Mtx1, Slc19a2, Slc20a1,
Slc22a1, Slc22a17, Slc22a18, Slc22a23, Slc22a7, Slc22a8, Slc23a2, Slc23a3, Slc25a12, Slc25a16, Slc25a23, Slc25a25, Slc25a48, Slc27a5, Slc29a1, Slc2a5, Slc31a2, Slc33a1, Slc35b4, Slc35f5, Slc37a4, Slc38a2, Slc38a3, Slc39a3, Slc39a4,
Slc39a8, Slc3a2, Ca1, Slc44a1, Slc46a3, Slc4a1, Slc60a2a, Slc61a1, Slc66a3, Slc6a13, Slc6a6, Slc6a9, Slc9d1, Slco1a1, Slco1a4, Slco2b1, Smad5, Smarce1, Smc6, Smco4, Smim1, Smim19, Smoc1, Smpd1, Snrnp48,
Snrpa1, Snrpb2, Snx14, Snx27, Snx8, Spa17, Sparcl1, Spata24, Spc24, Spc25, Spidr, Spin2b, Spink1, Spryd4, Sptlc1, Sqle, Srbd1, Srd5a1, Srd5a3, Srek1, Srfbp1, Sri, Srsf1, Srsf6, Srsf9,
Ssb, Ssr3, Ssu72, St3gal3, St3gal6, Stab1, Stac3, Stambpl1, Stard10, Stau2, Stbd1, Stim2, Stk4, Strn, Stt3b, Stxbp6, Sugct, Dst, Sult2a6, Sult2b1, Sumf1, Syf2, Sync, Syngr1, Tamm41,
Tango6, Tardbp, Tasor2, Tatdn3, Tbc1d23, Tbc1d31, Tbc1d8b, Tbkbp1, Tbl3, Tbrg4, TCPM1, Tcta, Tefm, Tent5c, Terf2ip, Tex10, Tfb1m, Tfcp2l1, Tff3, Tfr2, Thap12, Them4, Them7, Thnsl2, Thop1,
Thrb, Thyn1, Tial1, Timm10b, Timm17a, Timm8a1, Tinf2, Tk1, Tkfc, Tle2, Tlk1, Tma16, Tmed3, Tmed4, Tmem100, Tmem106b, Tmem126b, Tmem131, Tmem140, Tmem143, Tmem163, Tmem164, TMEM170, Tmem184c, Tmem205,
Tmem219, Tmem234, Tmem252, Tmem256, Tmem260, Tmem41b, Tmem47, Tmem50b, Tmem79, Tmem97, Tmpo, Tnfrsf11b, Tnfsf13, Tob2, Tom1l1, Tomm6, Tomm70, Tpgs1, Tpm3, Tra2a, Trappc6b, Trhde, Trib3, Trim2, Trim47,
Trip12, Trit1, Trmt6, Trmt61a, Trub1, Tspan8, Tspo, Tsr1, Tstd3, Ttc23, Ttc7a, Ttc9c, Tusc3, Tvp23b, Twsg1, Txlng, Txnrd2, Tyk2, Tyms, Tyw5, U2af1, Uba6, Uba7, Ubash3a, Ube2c,
Ube2d1, Ube2h, Ube2i-ps4, Ube2k, Ubr1, Ubr2, Ubr3, Ubtd1, Ufsp2, Ugt2b34, Ugt2b34l1, Ulk2, Umps, Unc13d, Uqcc5, Urad, Uri1, Uroc1, Uros, Usp12, Usp36, Usp46, Utp18, Vamp4, Vamp7,
Vangl1, Vdac2, Vegfa, Vegfb, Veph1, Vezf1, Vmac, Vps13b, Vps26a, Vps26b, Vps41, Vwa8, Vxn, Wdr12, Wdr13, WDR20RT, Wdr26, Wdr43, Wdr45, Wdr46, Wdr55, Wdr75, Wfdc21, Wfdc3, Wtap,
Wwtr1, Xk, Xpnpep2, Xpo1, Xpo4, Xrn1, Yars2, Yeats4, Yipf4, Zcchc24, Zdhhc13, Zdhhc14, Zdhhc23, Zfp189, Zfp202, Zfp207, Zfp266, Zfp444, Zfp467, Zfp593, Zfp68, Zfp84, Zfp874b, Zfp955a, Zfpm1,
Zgpat, Zkscan1, Zmat1, Zmat2, ZNF182, Znhit6, Zpr1
